Prestwick-682
Homo sapiens, DSigDB

Evidence: expression signature from Connectivity Map microarrays

Down in PC3 cells (2):
- ATM (ATM serine/threonine kinase)
- ZNF652 (zinc finger protein 652)

Up in PC3 cells (1):
- OAS1 (2'-5'-oligoadenylate synthetase 1)
